# CRCGN013_HEPG2_24H:M21

Organism: Homo sapiens
Source: Harmonizome dataset Carcinogenome Chemical Perturbation Carcinogenicity Signatures
Set type: small molecule perturbation
Association: gene-small molecule perturbation associations by differential expression of gene following small molecule perturbation
Measurement: gene expression by L1000 assay

diisononyl phthalate 10.0 um perturbation at 24 h in HEPG2 (Carcinogenome)

Increased expression (16):
GPER1, NUDT9, CYCS, MSRA, LCN2, NOTCH1, CHN1, CXCL2, ADO, RXYLT1, PRR15L, HLA-DRA, PRKCH, CARMIL1, NOSIP, CETN3

Decreased expression (27):
- IARS2 (isoleucyl-tRNA synthetase 2, mitochondrial)
- CDC20 (cell division cycle 20)
- CCNB2 (cyclin B2)
- HSPB1 (heat shock protein family B (small) member 1)
- OXA1L (OXA1L mitochondrial inner membrane insertase)
- VAT1 (vesicle amine transport 1)
- DHRS7 (dehydrogenase/reductase 7)
- PCNA (proliferating cell nuclear antigen)
- KDM3A (lysine demethylase 3A)
- PLK1 (polo like kinase 1)
- CNDP2 (carnosine dipeptidase 2)
- ADI1 (acireductone dioxygenase 1)
- RGS2 (regulator of G protein signaling 2)
- ST6GALNAC2 (ST6 N-acetylgalactosaminide alpha-2,6-sialyltransferase 2)
- TLCD3A (TLC domain containing 3A)
- TLR4 (toll like receptor 4)
- SLC35F2 (solute carrier family 35 member F2)
- CCNB1 (cyclin B1)
- FAIM (Fas apoptotic inhibitory molecule)
- MAP4K4 (mitogen-activated protein kinase kinase kinase kinase 4)
- NRIP1 (nuclear receptor interacting protein 1)
- EIF5 (eukaryotic translation initiation factor 5)
- GNAS (GNAS complex locus)
- ATP6V1D (ATPase H+ transporting V1 subunit D)
- PECR (peroxisomal trans-2-enoyl-CoA reductase)
- SMAP1 (small ArfGAP 1)
- SUPV3L1 (Suv3 like RNA helicase)
